Set: Icosapent
Species: Homo sapiens
Database: Enrichr library LINCS L1000 Chem Pert Consensus Sigs
Set type: genes differentially expressed after treatment with a drug or compound
Resource: https://maayanlab.cloud/sigcom-lincs/#/Download

Up-regulated or higher (245):
AAMDC, ABCF1, ABHD6, ACOX2, ADAMTS3, ADGRL2, AEBP1, AFF1, AGPS, AHSA1, AK4, ALAS1, ALCAM, ALDH2, ALDH3B2, ALG8, ALOX5, ANOS1, ANXA1, APOC1, AQP9, ATP1A1, ATP1B3, BCL11A, BCL2A1,
BHLHE41, BID, BLMH, BNC2, BRD4, CARMIL1, CASP2, CAST, CBR3, CCDC47, CCL18, CCN2, CD1E, CD320, CD40, CD44, CDC25A, CDC5L, CDH1, CEBPZ, CELF1, CES1, CFB, CFI, CHI3L1,
CIAO3, CLIC2, CLNS1A, CLU, CPVL, CRABP1, CRIP1, CSGALNACT1, CSNK2A2, CSNK2B, CTNNAL1, CXADR, CXCR2, CYCS, CYP4B1, CYP4F3, DAAM1, DAXX, DDX3Y, DHDDS, DNAJA1, DNAJA3, DYRK3, ECI2, EIF1AY,
EIF5B, ENO2, ENPP1, EPHB2, EPHX1, ERGIC2, ETS1, EXO1, EXOSC4, F12, FAF1, FCER1A, FKBP4, FKBP5, FLOT1, FMOD, FOLR1, FOXE1, GAB2, GATM, GBP1, GCA, GCLM, GOLGA8A, GPNMB,
GRB14, GRB7, GSTT2, GTPBP8, HAT1, HBB, HCK, HELLS, HERC5, HLA-DRA, HMGA1, HMOX1, HOMER1, HOOK2, HSD11B1, HSPA1A, HSPA4, HSPA4L, IFI16, IFI27, IFI44, IFI44L, IFI6, IFIH1, IFIT1,
IL1RN, IL4R, INSR, INTS13, IPO13, ISLR, JAK1, KCNJ2, KDM5A, KDM5D, KIF14, KRT15, KRT23, KYNU, LAMP3, LANCL2, LRIG1, LRRFIP1, LTBP2, LYRM4, MAMLD1, MAOB, MBD2, MECOM, MED1,
MELK, MGP, MICA, MMP1, MMP12, MMP3, MMP7, MMP9, MNDA, MPZL1, MSH6, MTF2, MX1, NAA15, NARS2, NCF2, NMI, NUSAP1, ORC1, ORM1, OSBPL11, PAK1, PARP2, PBX2, PBX3,
PCDH9, PDHA1, PIR, PLXNC1, PNN, PODXL, PRPF4, PSMD1, PSMD11, PUF60, RABGAP1, RCN1, RNF167, RPS4Y1, SCGB1D2, SCGB2A2, SERINC5, SERPINH1, SFRP4, SLC1A1, SLC43A3, SLC7A7, SMARCA1, SNRPD3, SNTB2,
SOBP, SORD, SOX17, SOX9, SPARCL1, SPP1, SQSTM1, SRPK1, SSBP2, ST6GALNAC2, STEAP1, STOM, TACSTD2, TAF5, THBD, TIMM9, TKT, TM9SF3, TMEM176B, TMT1A, TNC, TNF, TNFAIP6, TNFRSF11B, TNFRSF21,
TNFSF4, TPO, TPR, TRPS1, TSPYL5, TXN, TXNL1, TXNRD1, UCHL1, USP6NL, UVRAG, VCP, WFDC2, WT1, XPNPEP1, XPO7, ZBTB16, ZMIZ1, ZNF148, ZNF232

Down-regulated or lower (246):
ABHD17A ACTA1 ACTB ADAMDEC1 ADCY1 ADORA2B AGR2 AHR AKR7A2 AMIGO2 ANXA4 AREG ARPC1A ASNS ASS1 AURKB BEX1 BSG CAMK2N1 CASD1 CCNG2 CD14 CD36 CES2 CHFR
CHGA CHP1 CITED2 CLEC11A COTL1 CST3 CTBP1 CTSE CXCL13 CYBA CYP1A1 CYP2J2 DAAM2 DCK DDIT4 DDX3X DES DGKZ DKK1 DLC1 DLK1 DLX2 DMBT1 DNAJC12 DNAJC15
DSP DUSP1 ECM1 EEF1A2 EIF1 ELANE ENC1 ETHE1 F2R FAM3C FBN2 FCGRT FLNB FN1 FOXD1 FSD1 GADD45A GALC GCNT3 GLS GNAI1 GNPTAB GPATCH8 GPRC5A GSTZ1
HAMP HEPH HIP1 HMGCS2 HOPX HOXB2 HOXB6 HOXB7 HPRT1 HSPA13 ID1 ID2 IDH2 INHBB IPO5 IRS2 ITGAL JUP KAT6B KCTD5 KDELR3 KDM6A KLF10 KLRC3 KRT10
KRT14 KRT16 KRT18 KRT19 KRT20 LAMP5 LDOC1 LGALS1 LGALS3BP LILRA4 LOXL2 LSR MAGED1 MAL MALL MAN1C1 MAPKAPK2 MARCKSL1 MBNL2 MEX3D MICAL2 MLXIP MOSPD1 MPO MSRA
MUC5B MXRA7 NELL2 NHERF1 NLRP2 NMD3 NNMT NOTCH1 NPEPL1 NPTX2 NR2F1 NR3C1 NSDHL NXN OAT OGFOD3 P2RX4 P4HTM PAEP PCK1 PCSK6 PDE4D PDGFD PDLIM1 PERP
PIGR PIM1 PKP3 PLAT PLSCR3 PMM2 PPP1R15A PROM1 PRTN3 PSAT1 PSG5 PTGIS PTP4A1 PTX3 PXMP2 PYCARD QKI QSOX1 RAB11FIP1 RAB11FIP2 RBM3 RBPMS RCAN2 RCBTB1 REG1A
RHOB RIOK3 RNASET2 RNF128 RRP12 RTL8C S100A4 S100P SDC1 SDC4 SEC23A SERPINB1 SERPINB2 SFN SFRP1 SI SIAH2 SIGIRR SIK1 SIRT1 SLC25A24 SLC38A1 SLC38A2 SLC39A4 SLC75A1
SLC7A5 SLCO4A1 SMAD7 SMPDL3A SPINK1 SPRED2 SPRY2 SQOR SRC SSR4 SST ST18 STC2 STK26 STXBP1 STXBP2 SUB1 SUCLG2 SUPV3L1 SYT1 TAGLN TBC1D9B TCN1 TESC TGFA
THBS1 TIMP3 TIPARP TLE4 TMEM47 TNS3 TOX TOX3 TSPAN7 TSPAN8 TTC3 TUFT1 TXNIP USP36 VAV3 VPS72 WTAP XBP1 ZEB2 ZNF185 ZNF395
